Gene set: A549 TOFACITINIB 1ΜM 24H
Species: Homo sapiens
Database: Enrichr library Sciplex Drug Perturbation Signatures 2025
Set type: genes differentially expressed after treatment with a drug or compound
Resource: https://jaspar.elixir.no/

Up-regulated or higher (500):
SMARCA5, TOMM70, CKAP4, RSF1, NME7, ZNF346, JUP, IMPA1, CANT1, BMPR1B, KPNB1, NAA25, GALNT10, MESD, TRIM28, CBX6, CD81, CADM2, MAGT1, MCM6, LRP10, TNRC6A, TPD52L1, DZIP1, KRT81,
SYNE2, CDK17, XRCC5, BCL2L1, TACC1, MKI67, AREG, EIF4G2, DNAJC3, THAP4, GGNBP2, UBE2E1, SCARA3, IRS2, NRCAM, ALDH3B1, POLA1, EGLN1, REEP3, NDUFV1, KLHL28, TMED3, AUTS2, SUPT16H, ST3GAL1,
PTPRM, IRS1, SMC6, ALDH1A1, DST, MARCKS, GDI2, TPM4, PLEC, PKM, RPL4, TRIP12, MARCHF7, CTSA, NECTIN2, RPL9, NUMA1, FASTKD4, KDM6A, TGFB1, MUSK, CTSS, NQO1, BDNF, SCAMP3,
CAMK2N1, TPM2, SLC7A6, VCP, ZBTB38, SANBR, TKT, PTPN3, CALCOCO2, CARM1, WASHC5, RAB3GAP2, FGD4, HERC4, PTCD3, TGOLN2, MEGF9, ECT2, S100A6, FUBP1, SQSTM1, CTDSPL, USP22, CA12, CYBA,
KIF5B, FDFT1, HMGA1, HSP90AA1, CALR, CTSB, ENO1, TOR1AIP2, CNTN1, LGMN, SF3B1, LGALS3, ZDHHC5, KDELR1, LPIN1, PHF3, TARBP1, GARRE1, SCARA5, NDUFS5, HEATR5A, REEP4, HMGCS1, UBE3A, IGF2BP1,
DNAJC1, PLA2G4A, WWOX, KIF16B, ANKRD33B, SPINT2, ATP6V0B, CCNI, OGDH, OPA3, KATNBL1, AVPI1, FADS2, SARAF, TOP2A, FANCM, EPB41L4A, CUTA, SLC35F5, ATP2B1, PRRC2C, POLR2E, OSBPL8, ESYT1, THRA,
PPP1R9A, CACNA1D, MYADM, NRG4, RPL32, RPS7, HINT1, CFAP44, PALLD, PLP2, SMG1, UNK, EXOC4, VIM, H2AZ1, TRIML2, LARP1, PGRMC1, HUWE1, CCDC47, AKR1B10, SFPQ, SCD, CDK12, MAP1B,
WIPF2, EIF4G3, DMTF1, ATP1B1, ACADVL, CD151, AKR1C2, ELF3, ZMIZ1, SQLE, PPIB, PARK7, SOCS4, FLNA, SRSF9, GPATCH8, BBS9, THOC2, SLC7A11, SLC38A1, SERINC5, FXYD5, SLIT3, LCOR, RABEP2,
TMED10, TM7SF3, HOOK3, CBX1, ATP6V1A, CPLX2, PRSS23, ERCC1, GPAA1, TRAPPC1, TMED4, LMBR1, EIF5B, ROCK2, FXYD2, TRIR, ELOF1, BRK1, PLOD2, DEGS1, SH3D19, UBE2R2, TMSB10, CAPZA2, EZH2,
ARL4C, PDLIM5, ARHGAP18, NCOA4, UBE2M, TM4SF1, DNM2, FLII, RTN4, UBE2N, SSRP1, PCDH9, SLC16A4, HNF1B, NHERF1, BDP1, EVI5, RABGAP1, EMC10, SLC35F3, SYNJ2, RUFY2, ALPK2, TADA3, TMF1,
DCBLD2, EIF5AL1, MTDH, PPP3CA, OSGIN2, APRT, UBL4A, COX8A, RBM3, APTX, EPHX1, ELP4, USP37, MEGF8, MLLT3, B2M, ABHD12, HNRNPK, KRT8, TACR1, BCLAF1, DYNC1LI2, KPNA6, ACTN4, YY1AP1,
TOB1, CAMK2D, CASK, CAPN1, NPLOC4, HNRNPU, GAPDH, CADM1, TMBIM6, PSMB5, CREBBP, ACTR2, ZRANB2, DDX24, BSG, ORAI2, NR3C1, RPL15, SYNGR2, HELZ, BAZ2A, MEIS2, TANGO6, TOM1L1, ECE1,
ZNF367, CMTM6, RORA, SETD2, THSD7A, LRIG1, UBA52, SNF8, MIDN, RPL7A, RPS29, LAMTOR4, ZFR, PTTG1IP, RAPH1, MACROD2, SMAD6, ATRX, ITGB3BP, VPS35, KANK1, HECTD4, GPC1, KTN1, LAMP2,
AKR1C1, CLPTM1, SRPK1, C1QBP, RHOA, DCLK2, S100A4, TET2, KAT7, TAX1BP1, AGR2, USP14, DPYSL2, MBNL1, APP, SYT1, RNF43, SNX4, PUM1, SMYD4, FYCO1, PPP1R12A, PDIA6, KRT19, CNOT10,
SWAP70, PERP, DDX18, SH3PXD2A, NUP160, BECN1, CHD3, USF2, PFN1, CAVIN1, RTN3, S100A10, POLR1A, ETF1, GLYR1, DNM1, IGFBP4, MAML2, ARHGDIA, MISP, GDE1, TUBB, VEZF1, SYNJ2BP, HSPH1,
GPR107, UBR3, NEDD4, RPL8, ASF1B, SLC2A1, CYB561A3, GANAB, TMED2, DDX1, GNS, PUF60, SEC61A1, DCDC1, SOS1, DNAJA1, SGO1, CENPE, PROC, TTC14, DNAJC22, ANTXR1, NRIP1, ACOX1, PLCB4,
RASAL2, KRT4, PHGDH, NUP214, UNC13B, AP2M1, AKR1C3, OSBPL10, COXFA4, ICMT, CAPNS1, SLC1A5, ZNF704, HDAC4, KHDRBS1, RPS3, CST3, RALY, TTC7A, XYLT2, EIF4B, EPN1, ACLY, U2SURP, RPS15,
MAP3K14, SLC35B4, RPS19, AUP1, ANXA1, PRXL2A, KRT7, BMPR1A, ZFHX3, PLCE1, DNAL1, CRTAP, ARPC3, CCT6A, ITGB1, PGRMC2, GPX2, IFNAR1, PRRC2B, EHD2, FTL, MFHAS1, PTMS, CHRNA5, PRDX5,
TPI1, YWHAB, NSRP1, ERGIC2, PRPF38B, ZBTB2, POTEF, BUD23, ACTR3, GPRC5A, ALDH3A1, VPS72, RTN4RL2, KRT18, AKT3, CCDC142, SUMF2, RASEF, CALM1, GALNT1, RNF214, ACTG1, PPP1CA, DKK1, BAZ1B,
SMIM14, EZR, EVL, SLC12A2, BRCA1, PPME1, SOX9, CHCHD2, PRKDC, MROH1, CYP24A1, DHCR7, SLC25A3, PDK4, PDGFD, RACK1, UBTF, HS2ST1, TLK1, SPIRE1, BCAP31, PLAA, SRGAP1, RPL10A, RPAP2

Down-regulated or lower (500):
CUX1, ZSWIM6, SRC, PROCR, YIPF4, VMP1, DENND1A, SLC22A23, CDC42EP4, OGA, ATM, RNF111, DENND5A, PCED1B, ZCCHC7, IKBIP, CSNK2A2, DGKH, MAP7, TTC28, KIFC3, LPAR1, ATP8B1, PAN3, CCSER2,
ATG5, DCAF6, RBM39, POFUT3, PLAUR, PDE7B, ACYP2, USP3, NCOA1, LITAF, EXOC2, DGKD, FNBP4, SHLD2, PCBD2, MPP3, MPRIP, CDC42SE2, ZNF148, ZSWIM5, FBXO11, TNS3, PAQR5, CBR4, LPGAT1,
BAZ2B, TASP1, DDX5, EP300, PLEKHA5, THSD4, SH3KBP1, FAM222B, TPCN1, CCND1, RAB28, AGO2, NCAPD2, MLLT10, AGO3, TSC22D1, SUCLG2, KMT5B, ETV6, ADAM17, RAB11FIP3, MAP4K4, WWC1, TRA2A, CMIP,
NOL11, EPB41, RAB1A, MAPKAPK2, HP1BP3, GCLC, SERPINA2, FANCL, PPP2R5C, KMT2C, KDM2A, ARPP19, OSMR, ATL2, SPIDR, RAB35, AKAP13, CDC27, COMMD10, MYO10, NBEAL1, KDM3B, EXT1, PHF14, DIAPH2,
BICC1, HSDL2, BCAS3, PSD3, MGST3, TXNRD1, PIR, BICD1, EEF1D, HEATR1, RBM47, TBC1D8, TFCP2, MYO1E, LPP, TGFB2, CEMIP2, MYO19, WDFY1, EPRS1, ARHGEF28, PDZD8, FAF2, SLC25A43, MUC5AC,
AFG3L2, RPS16, CORO1C, MLEC, HNRNPL, GTF2I, ZKSCAN1, FN1, PRTG, TTC19, PER2, USP15, ANKRD17, CEP89, ERC2, MAP2K1, TUBD1, TMTC2, WRN, BCL9L, ABCC2, RIN2, IMMP2L, IPO7, AFDN,
FBXW7, ASAP1, DSCAM, SMAD2, DEAF1, PRKCA, IBTK, RAD51B, PCMTD1, KIAA1328, IWS1, PDLIM1, FNBP1, GNB1, PLS1, MAP3K20, SHTN1, MAML3, GBE1, RERE, AGAP1, ZMYM4, CYP20A1, ARHGAP35, MUC5B,
DDX50, C5, NCKAP5, SLA2, SSR2, PTK2, KIAA0319, ASAP2, MED13, SETDB1, PPP1R13B, CCT4, ERC1, SLC39A11, SF3B3, WWC2, TLE1, ODR4, LAMB1, DCAF7, NFAT5, SMG6, HERC1, CBFB, PRPF40B,
ACBD6, TMOD3, CSGALNACT1, PPP3CB, ALS2, PDE10A, WDR27, RBM23, EIF2AK2, PDE1C, EHBP1, TNRC6B, RMND5A, TEAD1, VPS36, PDXDC1, PAFAH1B1, USP54, RNF213, INO80, UBE2H, COL27A1, SFMBT2, RBPMS, NTN4,
GOLPH3, GCC2, NSD1, TBC1D22A, FLVCR1, DYNC1H1, PTGR1, CNTLN, TC2N, CYFIP1, KCNT2, VTA1, FBXO42, SCMH1, ABTB2, RPN2, DENND5B, LRPPRC, THRB, AGFG1, C2CD2, PDS5A, JPT1, SLC2A3, SCARB1,
TRIM37, PTPRS, TMEM164, CEP170, TCF7L2, SPATS2, MSRA, SFXN5, PIGT, RBM33, GALK2, BAIAP2L1, ELL2, SPICE1, PLCB1, PHF12, VSIG10, PRPF3, SPG11, COL4A5, INVS, NIPA1, NHSL1, FSTL4, BRIP1,
MORF4L2, HIP1, THOC1, EIF3M, NUMB, ANKRD28, FGD6, FGA, TPD52, CUL3, TCERG1, RPLP2, RHPN2, ATRN, TPR, SIPA1L3, R3HCC1L, TRA2B, BIRC6, UTY, MED27, HM13, PPP2R5E, GLIS3, TRPC1,
MFAP1, PTPRJ, NF1, ZNF609, SLC25A21, USP34, IGSF11, USP36, INTS10, ABTB3, TOP3A, ARID1B, AATF, DENND4C, KLF5, LLGL2, AHCYL2, CLIP2, NCOA3, FOXN2, CACNA2D1, HSD17B14, COP1, ZRANB3, SEPTIN9,
CTSD, DHX57, NOP58, EXOC6, ANXA4, PDE4D, SEMA3A, ABCC3, WDFY2, LONP2, NUP133, HGD, ITFG2, SESTD1, ITGB4, NAMPT, SNAP25, PPP3CC, TPM1, IGF1R, SBF2, MSI2, MRTFA, NPM1, WDPCP,
LHFPL2, BRD4, COMMD1, SPSB1, SHANK2, TACC2, RSBN1L, AK1, PDE4B, MCU, HSD17B11, ZFAND3, PCDHB16, AKAP12, PEX14, RPN1, ASH1L, RPL13A, TRIM9, TMPRSS4, CAMK1D, ITGA3, GPR39, RCC1, UBE2E2,
UPF3B, LARGE1, WDR43, TUBGCP5, RANBP9, STYXL1, ATF7IP2, URI1, TNFRSF1A, METAP2, WNK1, KANSL1, HNRNPD, DGUOK, STAG2, RPL37A, PYGL, SMURF1, HDAC8, MARK3, DAPK1, RPL31, PREPL, ATP2A2, CNKSR3,
GPRIN3, ZFAND6, LGALS8, GOLT1B, RIN3, RIMKLB, ANKH, MED13L, AAGAB, MTUS1, GMDS, SDCCAG8, EPB41L1, UVRAG, PRKACB, ANKFY1, TSPAN14, FAM107B, CDIN1, MAPKAP1, FARS2, URB1, CNTNAP3B, ITSN2, GPCPD1,
BPTF, RARRES1, PDE3A, LRP6, FNDC3B, FUS, PM20D1, PDXK, SLC23A1, SUMF1, ZNF592, GPC6, KYNU, GLE1, GRAMD1B, RCOR1, AMBRA1, NDUFAF6, PDSS1, TNNT1, MON2, GOLGA3, PHLPP1, JMJD1C, GFPT1,
FOXK2, DSPP, PDSS2, EFNA5, NPAS2, KIAA0319L, PAPPA, CHD9, ARIH1, TAF15, CLIP1, ELF2, KIAA1958, ARHGAP26, RBM6, LUC7L, PHF21A, DOCK5, LRRC23, GALNT2, SSH2, EVA1C, HECW1, MAP4K3, MRTFB,
SLC22A3, PRPF8, RABL3, WWTR1, STAT3, ABCC1, ATXN1, LRBA, TP53, PCCA, CLMN, LGR4, THADA, MLPH, KCMF1, RPL37, PAWR, ROBO1, RILPL1, SLC25A13, MGAT5, CDC42BPB, UBE3C, NRP1, ECI1
